Gene set: Leishmania braziliensis_human_skin_GSE55664_microbe:257
Species: Homo sapiens
Database: Enrichr library Microbe Perturbations from GEO
Study: GSE55664
Set type: genes differentially expressed after infection
Resource: http://www.ncbi.nlm.nih.gov/geo/

Up-regulated or higher (300):
A2M, ABCA1, ACTB, ADA2, ADAMDEC1, ADAP2, ADM, AEBP1, AKR1B10, ALOX5AP, ANGPTL2, AP1S2, ARHGDIB, ARHGEF2, ARPC3, ARPC5, ASPRV1, ATOX1, ATP6V0E1, ATP6V1B2, B2M, BASP1, BGN, BRI3, BST2,
C1orf162, C1orf54, C1QB, C1QC, C1S, CA2, CALM3, CAP1, CARHSP1, CCL19, CCL2, CCL5, CCL8, CCN2, CD14, CD163, CD2, CD247, CD3D, CD48, CD52, CD68, CD74, CD93, CDC25B,
CDH11, CDH3, CEBPD, CFB, CFL1, CKLF, CNDP2, CNFN, COL15A1, COL1A1, COL1A2, COL3A1, COL4A1, COL5A1, COL5A2, COL6A1, COL6A3, COLGALT1, CPVL, CPXM1, CRISPLD2, CSF1R, CST3, CSTB, CTHRC1,
CTSB, CTSC, CTSG, CTSH, CTSK, CTSL, CTSZ, CXCL10, CXCL16, CXCL9, CYBA, DEFB103A, DEFB4A, DIO2, DOCK2, DPYSL2, DRAM1, EFHD2, EPSTI1, EVL, FABP5, FCER1G, FCGRT, FCN1, FGL2,
FLOT2, FNDC1, FPR3, FSCN1, FSTL1, FTH1, FTH1P3, FTL, GBP1, GBP2, GBP4, GBP5, GIMAP4, GJB2, GLIPR2, GLTP, GMFG, GNAI2, GNG11, GNS, GPR15LG, GPX1, GSTO1, GZMA, GZMB,
GZMK, HAVCR2, HBA2, HBB, HCLS1, HCP5, HCST, HEXB, HLA-A, HLA-B, HLA-DMA, HLA-DMB, HLA-DPA1, HLA-DQB1, HLA-DRA, HLA-DRB1, HLA-DRB3, HLA-DRB4, HLA-DRB5, HLA-DRB6, HLA-E, HLA-F, HLA-H, HSPA8, HSPB1,
HTRA1, IDO1, IFI16, IFI27, IFI30, IFI35, IFI44L, IFI6, IFITM1, IFITM2, IFITM3, IFNGR1, IFNGR2, IGFBP4, IGFBP7, IGLL1, IL13RA1, IRF1, IRF8, IRF9, ISG15, ISG20, ITGB2, KRT16, KRT16P2,
KRT6A, KRT6C, KYNU, LAMC1, LAP3, LAPTM5, LASP1, LCE3D, LCP1, LGALS1, LIPA, LITAF, LPXN, LUM, LY96, LYN, LYZ, MARCKS, MCUB, MFSD1, MMP1, MMP3, MMP9, MS4A6A, MSN,
MT1A, MT1E, MT1F, MT1G, MT2A, MX1, MYL12A, MYL6, NCOA7, NKG7, NPC2, NREP, NUCB1, OLFML2B, PCOLCE, PDGFRB, PFN1, PLAAT4, PLBD1, PLEK, POTEF, PPA1, PPT1, PRCP, PRDX4,
PRR13, PRRX1, PRSS23, PSAP, PSMA5, PSMA6, PSMB10, PSME1, PSME2, PTGDS, RAB31, RAC2, RARRES2, RFTN1, RGCC, RGL1, RHOG, RNASET2, RNY5, S100A7, S100A7A, S100A8, S100A9, SAT1, SEPTIN9,
SERPINB1, SERPINB13, SERPINB3, SERPINB4, SFRP2, SHISA5, SLC15A3, SLC16A3, SLC2A3, SNRPG, SNX3, SOD2, SPON1, SPRR1A, SPRR1B, SPRR2A, SPRR2F, SRGN, SSR4, STAT1, STAT2, STOM, SUMO3, TAP1, TCN1,
THBS1, THY1, TIMP1, TMEM119, TMEM258, TMSB10, TNC, TNFRSF14, TNFSF10, TNFSF13B, TRAM1, TUBA1C, TXNDC17, TYMP, TYROBP, UBD, UBE2L6, VAMP5, VCAM1, VCAN, VWF, WARS1, WAS, WDFY1, YWHAH

Down-regulated or lower (300):
HBA1, SCNN1A, DUSP1, COXFA4, RPL3, EIF3L, TCHH, UQCRFS1, DSC1, RPL15, TCEA3, SERPINA12, RPS23, RPLP1, MPC1, DSC3, KRT10, CDH1, ACSBG1, AK3, AHNAK, GPX4, ECHDC2, ACAT2, IMPDH2,
SCARA5, PLIN2, FOXC1, RPS6, LGALS7, RPL4, TIMP3, IER3, HACL1, SERPINA3, SPRR2E, KRT27, APOD, LCE1C, TST, LCE2C, PGM1, UBIAD1, RPS18, IGFBP5, NDUFB8, KRT2, ZNF750, FGFR3, SERPINB7,
SERPINB5, VSIG8, IRX3, FOS, SFRP1, CDC42EP4, CYC1, SBSN, COX6A1, ATP5PD, EEF1G, ACTG2, NDFIP2, SC5D, ADIRF, PMVK, SCGB1B2P, RPS5, SCD, ACAT1, RPS9, ALDH9A1, CCDC6, ADGRG1, LOC284023,
APCDD1, RAB5B, TKT, TMED3, COX7A2, GLUD1, HSPA1B, HOPX, PGRMC2, ATP5F1B, TACSTD2, CST6, MYH11, ECH1, EEF2K, SLC2A1, KPLCE, MT1X, FOXQ1, PMEL, EIF1, EEF2, TMEM97, MGP, ALOX15B,
CTNNA1, YBX3, LCE2A, C5orf46, TOMM20, EZR, ERAP2, DCD, CGNL1, RPL5, KRTAP17-1, HMGCR, RTN4, RPS4Y1, FABP7, S100P, LCE2B, ELOVL3, FRZB, LCE5A, ELOVL4, LY6G6C, IMPA2, CLTB, FDFT1,
MT4, TGFBR3, LYPD3, TM4SF1, TF, KRT79, ATP5PO, FASN, ALDOC, HADH, RRM1, CLDN1, PHGDH, EIF3E, LAMA5, RPS8, TUBA4A, HMGCS1, MTCH1, REEP5, COL17A1, PON3, CYP4F22, GHITM, MAOA,
FLG2, CEACAM6, AVPI1, TMEM45A, WBP2, EMP1, NDRG1, KRT5, GLRX5, HSPA9, CIRBP, TMEM59, MED27, RPL26, DAPL1, COX7C, QARS, RPL22, GAL, CYBRD1, TMEM91, SOWAHC, SDC1, CYB5R3, ATP5F1A,
PGRMC1, PERP, DHCR7, MSMO1, UQCRQ, APMAP, SLURP1, SOD1, PM20D1, CCNI, CDSN, CRYAB, HEBP2, NOP53, ACO1, EVPL, GSN, CHP2, MDH1, HSD17B12, RPS14, ESYT2, SCGB2A2, SPINT2, GPNMB,
MTURN, CAPNS2, SUN2, CTDSPL, KRT25, PNLIPRP3, RPS28, CCND1, MDH2, TUFT1, LGALS7B, CFD, CRIP1, H3-3B, DSTN, FLG, TMEM254, PLIN3, SNHG5, CIDEA, LORICRIN, DHCR24, UBR4, KLF4, BBOX1,
INSIG1, CHCHD2, COBL, CTSV, PKP1, S100A3, DBI, TECR, COX5B, DSP, GJA1, MGST1, THRSP, ACSL1, IL20RB, CXCL14, TM7SF2, PTPRF, COX4I1, TMEM43, TOB1, SLC25A5, DSG1, FCGBP, ITPR3,
TPRG1L, DEGS1, EIF4A2, NFIB, KRT1, LCE1B, DMKN, RAB40C, NFIX, TYRP1, FLNB, COX6C, ATP1B1, EPB41L4A-AS1, RPS3A, RPS4X, RPS2, ACSS2, COX8A, CYB5A, EIF4B, CHCHD10, LCE6A, AWAT2, ALDH3A2,
SCGB1D2, ATP6V1B1, FADS1, PIP, CYB5R1, FHL1, CCDC3, MUCL1, PEBP1, AHNAK2, PROM2, ZFYVE21, LAMTOR4, CEBPA, PRXL2A, KRT15, ACTA2, DEFB1, LCE2D, RXRA, KPRP, CAVIN1, ALDH2, RAB11A, FOSB
